Methotrexate-0.3 mg/kg in Corn Oil-Rat-Liver-1d
Rattus norvegicus, Enrichr library DrugMatrix

Set type: genes differentially expressed in rat or human cells and tissues after a compound
Resource: https://ntp.niehs.nih.gov/drugmatrix/

Up-regulated or higher (308):
Fndc3a, Rps20, Ube2l6, Ctsl, Pemt, Pccb, Cmpk1, Rack1, Rnf128, Fmo1, Eef1b2, Pfdn5, Hprt1, Ndufa3, Isyna1, Rps19, Prdx4, Dlc1, Cyp2c11, Cpn1, Apoa5, Ccz1, Fetub, Prkd3, Apcs,
Rps3a, Osbpl9, Rnls, Ndufb7, Psma6, Farsb, Acsm2, Asgr1, Smim14, Spp2, Nupr1, Itih4, Decr1, Eif2b4, Pacc1, Rpsa, Gjb1, Lamtor2, Slc66a2, Bzw1, Mtch2, Dusp11, Churc1, Atp5mf, Lrpap1,
Tgoln2, Tmem256, Vps29, St3gal6, LOC685548, Fth1, Lrp11, Tspan12, Serpina3c, Vps25, Acox2, Ncl-ps1, Cd3d, Sar1b, Irf9, Ccl6, Nme3, Herpud1, Cd63, Pdia3, Sdf4, Shfl, A2m, Rpl23, Urod,
Rps6, Ugp2, Apoc1, C5h1orf50, Cpt1a, Txn1, Lrpprc, Sult1b1, Cdc50a, Snx5, Iars1, Shmt2, Cpq, Selenof, Bud31, Urah, Fkbp11, RGD1565889, Serpina3n, Atp5pb, Pkp2, Selenoh, Emc3, Asgr2, Agxt2,
Pyroxd2, Rab29, Fam98a, Psat1, Slc25a33, Itih3, Tram1, C1qa, HSD3B, Nipsnap3a, Glyatl2, Mat2b, Hao2, Mbl1, Cdc42, Hnrnpk, Babam2, Vdac3, Rps10, Bmp1, Mrps35, Sod1, Gc, Fcgrt, Aadac,
Pold4, Tcp1, Xirp1, Dph3, Nqo1, Cox14, Ypel3, Cyp2c22, Erlin1, Aif1, Oas1k, Plac8, Immt, Yipf1, Clec4f, Cstb, Hadh, Hrg, Zfand6, Swi5, Gne, C13h1orf115, Ninj1, Mpnd, F10,
Jagn1, Kynu, Dio1, Dpys, Aurkc, C5h1orf210, Nit2, Rnf130, Pah, Cd302, Mtarc2, Ndufa5, Rsl1d1, Cars1, Psme1, Hsd3b7, Gys2, Timm8a1, P4hb, LOC679725, Calm2, Pon2, Cept1, Polr2g, Enpp2,
Cxcl1, Dram2, Gchfr, Rnd2, Oaf, Bcas2, Hsbp1, Kank1, Nr1h4, Rnf139, Usp18, Cr1l, Ang, Grpel1, As3mt, Furin, Fabp7, Akr1c3, Glul, Cdo1, Hmgn1, Rpl18, Slc19a2, Tmed2, Ppie,
Hsd17b2, Pgcka1, Acadl, Mrpl41, Aox1, Lmbrd1, Serpind1, Hdip1, Timm23, Jade1, Psmd6, Snrpel1, Hacl1, Slc10a1, Rpl32, Sec11a, Acsl4, Rdh7, Cyp1a2, Stt3b, G0s2, Rdh11, Cisd1, Bcap31, Cp,
Tmed9, Tmed7, Ndufb11, Srsf11, Trap1, Papolb, Bri3, Serpina10, Itpa, Lgals3bp, Slc22a1, Spcs3, Ube2b, Plau, Ywhah, Eif4ebp1, Apoa1, Nnt, Rps8, Stap2, Mrpl11, Ssna1, Micos10, Lcat, Dhtkd1,
Acad8, Nedd8, Tnfrsf9, Kat2b, Copb2, Sdf2l1, Atp6ap2, Slc37a4, Orm1, Ppp2r1b, Cela1, Slc22a7, Adi1, Atp6v1f, Arl1, Eif2s2, Ppa1, Uqcrc2, Naxd, Pnp, Stat3, Cops9, Crym, Tacr1, Slc6a13,
Auh, Tmem50a, Nme2, Stradb, Myd88, Pfkfb1, Uqcrh, Mrps33, Npc2, Tarbp2, Gbe1, Tln2, Nedd4, Icam1, Tmt1a, Scp2, RGD1565157, Ugdh, Gnpnat1, Igfbp2, Txnip, Mrpl53, Pnrc2, Spon2, Stard10,
Yipf5, SULT1C1, Mrps30, Havcr1, Dab2ip, Atp5mc3, Rab5if, Sec11c

Down-regulated or lower (292):
Ddc, Fbxw5, Rps15, Ppp4r3a, Tpt1, Rpl29, Upb1, Rpl12, Tst, Use1, Dcxr, Ybx1, Acsl1, Tmpo, Znrf1, Pdia4, Ube2z, Dhrs1, Cyp2c6, Pitpnb, Dnase1l3, Enpp3, Popdc2, Ephx1, Atp5f1c,
Gsta2, Tspan31, Gck, Cmbl, Aldh3a2, Sqor, Pdia5, Prodh2, Insyn1, Sult1e1, Mst1, Mterf4, Banf1, Vps51, Cd74, Fcna, Khk, Tmem134, Prph, Cbs, Fbxo9, Thada, Fads1, Sigmar1, Cxcl12,
Phb2, Pnrc1, Nedd4l, Ttn, Suclg1, Pgrmc2, Pecr, LOC302085, Plaat3, G6pc1, Klf9, Ca3, Sert1, RT1-Da, Ldha, Nfe2l2, Prdx1, Srd5a1, Slc7a9, Rrp7a, Gclc, Macrod1, Mgmt, Ammecr1l, Tsku,
Akr7a3, Adra2b, Sult2a1, Eif4g2, Dgat2, Eif4a1, Haao, Mif, Ier2, Ssx2ip, Mmp2, Acss2, Hsd17b6, Mgat3, Mrps5, Pmvk, Lman1, Hp, Nptxr, Abhd2, Kmo, Psmd2, Faap24, Bckdhb, Psmc2,
Scarb1, Fabp1, Lamp1, Mgst1, Selenop, Slc25a30, Phlda3, Akr1a1, Psma1, Me1, Comt, Kcna2, Plpp3, Ndufb10, UGT1A6, Fam120a, Papss1, Bkgd, Acaa1b, Aspg, Abcc6, Slpi, Acta2, Med1, Nlgn2,
Baat, Ehhadh, Grhpr, Tmem14c, Hmgcs1, Gda, Tat, Rarres2, Hmga2, Cyp2e1, Lsm5, Rtcb, Gstt3, Sdhb, Hspb3, Papss2, Serpini2, Cyp2f4, Adipor2, Abi1, Cpb2, C9, Apoe, Lipc, Ctsc,
Acly, Pkdcc, Alcam, Tmem205, Carhsp1, Zfp354a, Ppp1r3c, C3, Hadhb, Hmgcr, LOC120101643, Map2k5, Adora3, Mtor, Tpsb2, Prelid1, Apoa2, Acox1, Cyp3a18, Mpc1, Myh9, Fdft1, Tars1, Bach1, Acy1,
Pts, Esd, Retsat, Pklr, Akr1d1, Pigr, Samm50, Nsdhl, Acadm, Amacr, Perp, Cxcl11, Adh1c, Insig2, Msmo1, Hal, Eef2, Ctsh, Csrp1, Pck1, Mgat4b, Psmb4, Agpat2, Cyp4f6, Ugt2b15,
Bola1, Atp5mc2, Cd36, Erp29, Scn4a, Dapk1, Cyp7a1, Slc22a18, Fbp1, Serping1, C17h6orf62-ps1, Selenbp1, Stac3, Psmc4, LOC100125365, Septin9, Serf2, Dusp2, Tubb4b, Psmd4, Mag, Fasn, Uox, Glod5, Psma4,
Fads2, Eif5, Peli1, Pabir1, Capn15, Mtarc1, Pgk1, Sumo3, Ndufb8, Cyp3a23-3a1, Lamp2, Smpd1, Amfr, Pxmp4, Azgp1, Cyp51, Gstm1, Gsta3, Uso1, Nr1h3, Etfb, Idi1, Cdkn1a, Rpl6, Mfsd2a, Pxmp2,
Tmem150a, Ahcy, Atp5mc1, Hspa5, Cldn3, Nrep, Smad5, Tnf, Ece1, Ebp, Hhex, Psmb3, Mal2, Tgm2, Slc25a25, Tm4sf4, C5l1, Inhbe, Secisbp2l, Dnajc3, Tmem176a, Rbp1, Ccs, Tfrc, Napa,
Rida, Mvd, Slc27a2, Serpina3m, Ppp2ca, Alb, Cth, Cavin3, Katnbl1, Rpl10, Lamtor1, Larp4b, Slco2b1, Fahd2a, Eci3, C4bpb
